CPC013 PC3 6H-wortmannin-10.0
Homo sapiens, Enrichr library LINCS L1000 Chem Pert

Set type: genes differentially expressed after treatment with a drug or compound
Resource: https://clue.io/

Up-regulated or higher (26):
AKR1A1, APOA1, ARID1A, ATF4, ATP2C1, ATXN2L, CALD1, CAPN1, CASKIN2, CCNC, CHML, CLEC4A, DHRS12, DPT, EBP, EPHA3, ETV2, FEZ2, GNAI3, HIGD1B, HIGD2A, JPT2, MRPL24, NOSIP, NPAS1,
PTK2B

Down-regulated or lower (39):
- C14orf93 (chromosome 14 open reading frame 93)
- DDT (D-dopachrome tautomerase)
- GART (phosphoribosylglycinamide formyltransferase, phosphoribosylglycinamide synthetase, phosphoribosylaminoimidazole synthetase)
- ABHD2 (abhydrolase domain containing 2, acylglycerol lipase)
- DPP6 (dipeptidyl peptidase like 6)
- EIF2B1 (eukaryotic translation initiation factor 2B subunit alpha)
- ARF1 (ARF GTPase 1)
- ELAVL4 (ELAV like RNA binding protein 4)
- EED (embryonic ectoderm development)
- GRM2 (glutamate metabotropic receptor 2)
- GAD1 (glutamate decarboxylase 1)
- SESN1 (sestrin 1)
- CCPG1 (cell cycle progression 1)
- FAM120A (family with sequence similarity 120 member A)
- TIMM9 (translocase of inner mitochondrial membrane 9)
- ATP2C1 (ATPase secretory pathway Ca2+ transporting 1)
- COLGALT2 (collagen beta(1-O)galactosyltransferase 2)
- ACOT7 (acyl-CoA thioesterase 7)
- TASP1 (taspase 1)
- GFRA2 (GDNF family receptor alpha 2)
- CSRNP2 (cysteine and serine rich nuclear protein 2)
- CRYZL1 (crystallin zeta like 1)
- COBLL1 (cordon-bleu WH2 repeat protein like 1)
- AURKA (aurora kinase A)
- C2 (complement C2)
- CCL18 (C-C motif chemokine ligand 18)
- GABRE (gamma-aminobutyric acid type A receptor subunit epsilon)
- TNIP1 (TNFAIP3 interacting protein 1)
- C19orf53 (chromosome 19 open reading frame 53)
- ARL1 (ARF like GTPase 1)
- LPGAT1 (lysophosphatidylglycerol acyltransferase 1)
- DDX6 (DEAD-box helicase 6)
- NCK2 (NCK adaptor protein 2)
- RXYLT1 (ribitol xylosyltransferase 1)
- EP300 (EP300 lysine acetyltransferase)
- P4HTM (prolyl 4-hydroxylase, transmembrane)
- DSG2 (desmoglein 2)
- CSRP2 (cysteine and glycine rich protein 2)
- CPOX (coproporphyrinogen oxidase)
